PITPNC1
Homo sapiens, Harmonizome dataset LINCS L1000 CMAP CRISPR Knockout Consensus Signatures

phosphatidylinositol transfer protein, cytoplasmic 1. This gene encodes a member of the phosphatidylinositol transfer protein family. The encoded cytoplasmic protein plays a role in multiple processes including cell signaling and lipid metabolism by facilitating the transfer of phosphatidylinositol between membrane compartments. Alternatively spliced transcript variants encoding multiple isoforms have been observed for this gene, and a pseudogene of this gene is located on the long arm of chromosome 1. [provided by RefSeq, May 2012] (NCBI Entrez Gene Database, 26207)

Link: https://ncbi.nlm.nih.gov/gene/26207
Set type: gene perturbation
Association: gene-gene associations by differential expression of gene A following perturbation of gene B
Measurement: gene expression by L1000 assay

Increased expression (250):
XIC, DEFB1, ATF3, S100A8, TUBB2A, ABHD4, TSC22D3, H2AC6, HSPB8, BIRC3, S100A9, RHCG, GALNT14, GRB14, CLU, ZBTB18, NFKBIE, NVL, CSTA, CAV2, S100A7, MAL, FIS1, TSC22D1, KRT13,
PPP1R15A, STOM, NSDHL, CXCL13, TACSTD2, JADE3, SPRR2B, EFHD1, SLC1A1, BIK, CDKN1A, H2BC5, TRIM16, HSPA1A, TICAM1, CLDN10, SLC4A1, H1-2, MPO, CD9, RHOB, KYNU, EFEMP1, DERA, SLC25A46,
FXYD2, MEF2A, GRB7, PTGES, ZNF185, XPO7, PEG10, AHNAK2, DNAJB4, CORO1C, RND1, KMO, CETN2, VAMP8, CIAO3, TFPI2, COBLL1, RRAD, DAXX, SPRR1B, LYRM4, CDC37L1, CRIP1, GPRC5A, H2BC12,
SCEL, ADA, YPEL5, PSAP, IDI1, HACD1, OGA, EZR, COG7, GOLT1B, BBOX1, GEM, NNMT, RAB13, KLF11, UGCG, SPRR3, LMCD1, BLNK, EIF5, HSPA4L, TXNDC9, RCAN1, IGLL1, MNAT1,
CSRP2, AREG, ITGB3, TJP2, ATP10D, ATG101, ZMAT3, DNAJB9, CLCA2, PACSIN2, CLEC3B, ELL2, VNN1, MEF2C, TSPAN1, MCL1, AKAP9, BAMBI, PPP1R3C, MYO1B, FBXO28, SPRR1A, SLC22A4, OSER1, TRIM38,
ATOX1, IL15, TBC1D9, MLF1, DAZAP2, MS4A1, CXCL2, DNAJA1, LBH, GPX1, SDC4, TSPAN7, BPGM, MED6, ALDH8A1, CREB3, RGCC, DNTT, S100A2, TGFBR2, PEA15, DDIT3, PRRG1, HIVEP1, RIN2,
BUD31, CARMIL1, NR0B1, PTGER3, SAV1, TNFSF10, ZNHIT1, PRPF4, GBA3, MREG, ASB13, UBFD1, PLIN3, TNFAIP3, PGD, HMOX1, TOB1, LIN37, KLHL24, HSPH1, THBD, ADPRM, MUC1, CTBP2, MSMO1,
CDK14, RPP38, FGF13, B3GNT2, CFAP20, KRT6A, BANF1, PLAAT4, RPP40, DNAJB1, TRAM1, UBASH3A, SLC31A1, PTBP3, WDR26, HLA-DRA, SGCE, WBP1L, MICA, CXCL1, TRIM13, DRC9, GABARAPL2, CRELD2, BCL11A,
CST6, CAMK2N1, CAV1, TNFAIP1, RGS2, USP15, KDM5B, GNG11, CASP7, ATP6V1E1, SERPINA3, JAG1, NQO2, INTS7, BPHL, ATP6V1B1, EAF2, GARS1, SLC25A14, CKS2, RAD23B, GADD45A, NOC3L, TSLIG2, CITED2,
TFDP2, SLC31A2, DHTKD1, SERPINB2, IL7R, PEX3, ZNF267, ETNPPL, ORC4, DCUN1D1, SPOCK1, DAD1, HSBP1, MICB, TAGLN2, NSUN3, BID, TMEM100, SLC2A1, ATP6V1C1, CRYAB, MRPL18, RAB4A, MPHOSPH8, CAVIN2

Decreased expression (249):
RPS4Y1, FCGBP, KDM5D, EIF1AY, LGR5, SPINK1, OLFM4, LAMP5, PTPRN2, ACSL5, PEG3, PCP4, TSPAN8, PCSK1, SFRP4, RHOBTB3, CEACAM5, TFF3, ENC1, CASP10, ATP8A1, IQGAP2, DDX3Y, NR2F1, GRIA2,
GOLGA8H, ID1, CHI3L1, HEPH, SPRY1, HS2ST1, PLBD1, DEFA5, TMEM158, LAMB1, XYLT1, CHP1, SCG5, FBP1, ADGRL2, SERPINA1, ASS1, MAGEA3, HSD17B11, DHRS2, COL9A3, SAMSN1, CHGB, AGR2, LAMA4,
AGAP1, CLCA1, RNASE1, LEF1, HSD17B2, PPP1R13B, ABAT, ATP1A2, RNF128, ATP10B, MARCKSL1, CX3CR1, MYH11, TPBG, POSTN, GNAS, GOLGA8A, CHD7, PDGFRA, TCN1, COL1A2, PDGFD, TGFBR3, PRKCA, CFI,
ADI1, USP9Y, ELAPOR1, CALCA, SNAI2, DPYD, TAGLN, HDAC1, NFATC3, DUOX2, TMEM176A, PODXL, COL3A1, LCP1, KRT20, NID1, ALDH3A2, S100B, MXRA5, SLC4A4, SPRY2, COLEC12, TENT5A, FMOD, GATM,
PLA2G2A, MAF, TFF1, GPX2, HAS2, CPM, CDH17, CEACAM1, SLC75A1, RNASET2, APLP2, GAS7, CRABP1, PTN, EFHD2, F3, CLEC2B, ABCA8, TIMM22, MECOM, PCOLCE, ITGAM, REG3A, CDH11, PTCH1,
CNR1, EPS8L3, GCG, TGFB1I1, CCR1, SPINK4, C2CD5, PABPC4, BEX1, PTGIS, EML3, ANKRD11, PMP22, MDK, CCL4, FNDC3B, SRPRA, EIF5A, COL5A2, H2AX, FAM169A, SUB1, CTSE, AOC1, MSX1,
MS4A4A, USP7, PPT1, KCTD14, ACTG2, IFITM2, DDR2, TM4SF1, CD302, NES, LAMC1, MMP2, MFAP2, MBOAT2, FABP1, FCGR2A, PDPK1, TMEM176B, HNMT, ADCY7, MEOX2, DPYSL3, LYZ, TYMS, BTBD3,
APOA1, CCDC92, NFASC, CDK5RAP3, CACNA1D, HYOU1, KLF5, UGT2B17, ACADVL, PDZRN3, SNTB2, CACNA2D2, MGP, USP32P2, RTF1, IFITM3, STK25, HMGCS2, CHN2, RTN3, SKP2, TWIST1, PTGER4, MSANTD2, SLC26A2,
CTSZ, COL9A2, DYNC1LI2, OGN, PPARG, PPP2R2B, NLGN4X, KIF1A, EDN3, FGL2, C1QB, NID2, SPON2, LMO3, TUBB2B, SV2C, PRDX2, CD163, MCUB, SNX7, MATN2, FAM120A, MX2, ABHD2, PLEKHJ1,
MEN1, DYNC1I1, NOTCH1, CXCL14, ALDH1A2, PAFAH1B1, BEX3, S100A6, TGOLN2, SYNM, GALNT10, LGALS4, SATB2, CAPRIN2, LPCAT1, TENT4A, NTRK2, C1QA, ERBB2, RGS4, RARRES1, DEFA6, IFITM1, PTP4A2
